Organism: Homo sapiens
Source: Harmonizome dataset RummaGEO Gene Perturbation Signatures
Set type: gene perturbation
Association: gene-gene perturbation associations by differential expression of genes across RNA-seq samples from NCBI GEO
Measurement: gene expression by RNA-seq

Increased expression (1266):
AASDHPPT, ABCA12, ABCA3, ABCC2, ABCC5, ABCG1, ABHD2, ABHD8, ABLIM3, ABTB3, ACAA2, ACAP2, ACOT7, ACSS1, ACTL6A, ACTR1A, ACTR2, ADAM10, ADAM8, ADAMTSL4, ADAP2, ADGRA3, ADGRB1, ADGRL2, ADM,
ADORA2B, ADPRH, ADRA2C, ADSL, AGL, AGO2, AHI1, AHNAK, AIF1L, AK1, AK2, AK8, AKAP12, AKAP13, AKR1C3, AKT3, ALDH18A1, ALDH1A3, ALMS1, AMDHD2, AMIGO1, AMOTL1, AMPD2, ANGPT1, ANK1,
ANKMY2, ANKRD22, ANXA1, ANXA2, AP1S1, AP2M1, APEX2, APLN, APOBEC3C, APOBEC3D, APOBEC3F, APOBEC3G, APTX, AQR, ARCN1, AREG, ARHGAP27, ARHGAP29, ARHGDIB, ARHGEF1, ARHGEF16, ARHGEF17, ARHGEF19, ARHGEF39, ARHGEF4,
ARPC5L, ARPIN-AP3S2, ARRB1, ARTN, ARVCF, ASAH2B, ASAP1, ASPH, ASS1, ATAD2, ATIC, ATM, ATOSB, ATP11B, ATP1A3, ATP5MC1, ATP5MG, ATP5PB, ATP5PO, ATP6V1C1, ATP6V1E1, ATP8B1, AUP1, AXL, B4GALNT1,
B4GALNT4, B4GALT1, B4GALT6, BANF1, BARX2, BCAR3, BCAS2, BCCIP, BCL2L13, BICD2, BID, BKGD, BLCAP, BLM, BLTP2, BMP2, BMS1, BOLA3, BOP1, BST2, BTBD1, BUB1B-PAK6, BZW1, BZW2, C15orf40,
C1orf115, C1orf174, C1orf216, C1QBP, C2CD3, C2CD4C, C2orf68, C8orf76, C9orf78, CAB39L, CACNG4, CAMK1D, CAPZA1, CARD11, CARHSP1, CASP4, CASTOR2, CAV1, CAVIN1, CBX6, CBX7, CCDC33, CCDC86, CCND3, CCNDBP1,
CCNI, CCNL2, CCT2, CCT6A, CCT7, CCZ1B, CDC42EP3, CDC45, CDCA5, CDH15, CDIN1, CDK5RAP2, CDK9, CEBPZOS, CELF2, CEP104, CEP15, CEP164, CERK, CERS4, CFAP206, CHCHD2, CHEK1, CHEK2, CHFR,
CHLSN, CHORDC1, CHRAC1, CHRM3, CHRNB1, CHST6, CIB2, CISD1, CKMT1B, CLDN3, CLIP1, CLK4, CLTA, CLU, CMIP, CMSS1, CMTM3, CNBP, CNOT12, CNOT6, CNTRL, COA1, COA4, COASY, COG5,
COL17A1, COL18A1, COL28A1, COL9A3, COLEC12, COMT, COPS2, CORIN, COX5A, COX8A, CPNE3, CPNE8, CREB3L4, CRKL, CRMP1, CRYBG1, CSAG1, CSDE1, CSF2RA, CSK, CTAGE8, CTBP2, CTDSPL, CTNNBIP1, CTR9,
CTSL, CTTN, CUEDC1, CWC15, CYB5B, CYCS, CYFIP1, CYP1B1, CYP24A1, CYRIB, DAPP1, DAZAP2, DBN1, DCAF12, DCAF13, DCBLD2, DCPS, DCTN3, DDB1, DDHD1, DDI2, DDX10, DDX17, DDX39A, DDX41,
DDX5, DDX52, DDX56, DDX6, DENND5A, DEPDC7, DERL1, DFFA, DFFB, DGCR6L, DGCR8, DGUOK, DHFR, DHX40, DIMT1, DIP2C, DLG1, DLG5, DLX2, DLX3, DLX5, DMBX1, DMD, DNAAF5, DNAH14,
DNAJA1, DNAJA3, DNAJA4, DNAJB6, DNAJC11, DNAJC13, DNHD1, DNMT1, DNTTIP2, DPF2, DPH5, DPY19L4, DRAP1, DSCC1, DSE, DUSP11, DUSP14, DUT, DVL3, DYNC2H1, DYNC2I2, EBNA1BP2, EDEM1, EDRF1, EEF1AKMT4,
EEF1B2, EEF1E1, EEF1G, EEIG1, EFL1, EFR3A, EGFR, EHD4, EHF, EID1, EIF2AK3, EIF2B5, EIF3B, EIF3E, EIF3H, EIF3J, EIF4A1, EIF4G1, EIF4G3, EIF5A2, EIF5AL1, ELAPOR2, ELF5, ELFN2, ELOA,
EMP1, ENG, ENO2, ENPEP, ENPP5, ENTPD5, ENY2, EP300, EPHX4, EPOP, ERCC6L, ERLIN1, ESD, ESRP1, ESS2, ETNK2, EXOC6B, EXOSC10, EXOSC2, EXOSC4, F2RL1, FAAP20, FAM117B, FAM168A, FAM219A,
FAM219B, FAM81A, FANCG, FANCI, FARP1, FASTKD4, FAXC, FBXO22, FEN1, FERMT1, FERMT2, FGF11, FIBCD1, FJX1, FKBP10, FKBP4, FMN2, FNBP1L, FNDC10, FOSL1, FOXD1, FRMD4A, FRMD8, FRRS1, FSD1,
FUBP3, FUCA1, FURIN, FUT3, FXR1, FZD6, FZR1, GABARAPL1, GABRA3, GALNT11, GALP, GAN, GARS1, GART, GATA3, GATD1, GBP2, GCFC2, GCLC, GEMIN5, GGCT, GHITM, GINS2, GINS4, GJA1,
GJB5, GJB7, GLCE, GLE1, GLI3, GLI4, GLO1, GLRX3, GMCL1, GMPS, GNA15, GNAI1, GNAI3, GNB1, GNE, GNPDA1, GOLGA1, GOLIM4, GPAT3, GPER1, GPHN, GPNMB, GPR107, GPR153, GPR37,
GPSM2, GRID1, GRPEL1, GTF3C3, GTF3C4, GTPBP4, H2AZ2, HACL2, HAT1, HCAR1, HEBP2, HENMT1, HERC5, HIC2, HILPDA, HIP1, HIPK2, HIPK3, HIRA, HIVEP2, HLA-C, HMCN1, HMGA2, HNRNPAB, HOXA1,
HOXA11, HOXA4, HOXB7, HOXC11, HPGD, HPS5, HSD17B11, HSD17B12, HSF1, HSP90AB1, HSPA1B, HSPA8, HSPD1, HSPE1, HSPH1, HTATSF1, HTR1D, HTRA2, HUWE1, HYCC1, ID4, IDH3A, IDS, IFNLR1, IFT122,
IGF1R, IGF2, IGF2BP2, IGF2BP3, IGSF3, IKZF2, IL10RB, IL17RA, IL27RA, IL36RN, IMMT, INAFM2, INCENP, INTS4, INTS8, IPO7, IQCE, IQCJ-SCHIP1, IQGAP1, IRS2, IRX4, ISYNA1, ITGB4, ITM2C, ITPRID2,
ITPRIPL2, JAG2, JDP2, KAZN, KBTBD11, KBTBD4, KCMF1, KCNMB4, KCNN4, KCTD7, KDELR2, KDM2A, KIF20B, KIF7, KLF13, KLHL21, KLHL22, KMT2A, KPNA2, KRT23, KRT6A, LACTB2, LAMA2, LASP1, LDAH,
LDHA, LEF1, LIMCH1, LIMK2, LITAF, LMX1B, LRATD2, LRIF1, LRP3, LRRC28, LRRC47, LRRC8B, LRRC8D, LSG1, LSM12, LY6E, LYAR, LYPD3, LYRM7, LZTR1, MADD, MAF1, MAFB, MAGEA1, MAGEA12,
MAGEB2, MAGED1, MALL, MAN1A2, MAN2A2, MANBA, MANSC4, MAP4K2, MAPK12, MAPK13, MAPK8IP1, MAPK8IP2, MAPKAP1, MAPRE3, MARCHF4, MARVELD1, MAT2A, MB21D2, MBOAT2, MCM3, MCM4, MCM6, MCM7, MCTP2, MDH1,
MDH2, MED15, MED27, MEF2A, MEIS2, MELK, MEN1, METAP1, MFAP1, MFN2, MGA, MGAT5B, MINK1, MIS18A, MKI67, MMS19, MNMIP1, MOB1A, MORF4L1, MPHOSPH10, MPHOSPH8, MPP7, MPRIP, MPZL2, MRM2,
MRPL11, MRPL13, MRPL19, MRPL21, MRPL23, MRPL32, MRPL35, MRPL40, MRPL43, MRPL45, MRPL46, MRPL48, MRPL49, MRPL51, MRPS11, MRPS17, MRPS22, MRPS24, MRPS6, MRTO4, MSANTD4, MSH6, MSX1, MSX2, MTBP,
MTCH2, MTCL2, MTDH, MTF2, MTX3, MXRA7, MYH10, MYOF, MYORG, NAA40, NAAA, NAALADL2, NACA, NADK, NCBP2, NCBP3, NCS1, NDFIP2, NDRG1, NDRG3, NDUFA8, NDUFB3, NDUFB4, NDUFB5, NDUFB8,
NDUFB9, NDUFS1, NDUFS3, NECTIN1, NEDD4, NEO1, NEURL1B, NFAT5, NFU1, NFX1, NGRN, NHERF2, NHP2, NIBAN2, NIN, NIP7, NIPAL3, NLRP2, NME1, NMT1, NOL11, NOL6, NOL9, NOLC1, NOP58,
NOTCH3, NOTUM, NPHP4, NPM3, NPTX1, NR2F2, NRIP3, NRSN2, NSMCE2, NT5C3B, NT5E, NUDCD1, NUDCD3, NUDT15, NUDT19, NUDT2, NUP107, NUP155, NUP160, NUP205, NUP214, NUP42, NXN, NYNRIN, OAZ2,
ODF2, OGA, OGDH, OIP5, OLFM1, OLR1, ORAI2, OTUB1, OTUD6B, OXR1, P2RX4, PA2G4, PABIR2, PABPC1, PACS1, PACSIN3, PADI2, PAG1, PALS2, PANK4, PANX2, PAQR5, PARK7, PAXBP1, PBDC1,
PCBP1, PCDHA11, PCDHA6, PCDHA7, PCDHB16, PCF11, PCGF1, PCGF6, PCLO, PCSK2, PCSK6, PCYOX1, PCYT1A, PDCD11, PDLIM1, PER3, PFKM, PFN2, PGAM4, PGAM5, PGAP6, PGPEP1, PHF13, PHF14, PHF19,
PHF20, PHGDH, PHKA1, PHLDA3, PHLPP2, PHTF2, PHYHIPL, PI4K2A, PI4KA, PIGO, PIGS, PIK3R3, PIP4P2, PIR, PKN2, PLA2G4F, PLAGL2, PLAT, PLBD1, PLEKHA7, PLEKHF1, PLIN4, PLPP3, PLPP6, PLPPR2,
PLXND1, PML, PMS2, PNMA6A, PNO1, PNPLA6, POLD2, POLE, POLE4, POLGARF, POLM, POLR1A, POLR1E, POLR1F, POLR2C, POLR2H, POLR2K, POLR3A, POMT1, POU6F2, PPA1, PPARGC1B, PPFIBP1, PPIA, PPIB,
PPIC, PPIE, PPIF, PPIH, PPIL1, PPM1F, PPM1H, PPME1, PPP1R9A, PPP2R2D, PPP3R1, PPRC1, PPT2, PRAME, PRC1, PRDM1, PRDM4, PRDX1, PRICKLE1, PRKCH, PRMT7, PRNP, PROM2, PROS1, PRPF38A,
PRR9, PRRC2B, PRSS23, PSMA1, PSMA2, PSMA4, PSMA5, PSMB2, PSMB3, PSMB7, PSMC3, PSMC5, PSMD11, PSMD13, PSMD2, PSMD5, PSMD7, PSMG3, PSORS1C2, PSRC1, PTAR1, PTBP2, PTCD3, PTDSS1, PTGES,
PTGES2, PTGR3, PTGS2, PTK2, PTPMT1, PTPN1, PTPRE, PTPRS, PTPRU, PUF60, PURB, PUS1, PUS7, PXDN, PXMP2, PYDC1, QPRT, QSOX2, RAB11A, RAB1A, RAB36, RAB3IL1, RAB6B, RABEPK, RABGAP1,
RABL6, RACK1, RAD21, RAD51, RALGDS, RAMAC, RAN, RANBP1, RASA3, RASGRF1, RBIS, RBM14-RBM4, RBX1, RECQL5, REEP3, RELA, RER1, REXO2, REXO4, RFC3, RFLNB, RGPD1, RGS2, RHOBTB1, RHOD,
RHOF, RHPN1, RIMBP3, RIN1, RMDN3, RNF130, RNF139, RNF141, RNF181, RNF207, RNF38, RNLS, RPIA, RPL11, RPL22, RPL27, RPL30, RPL35, RPL35A, RPL39, RPL4, RPL41, RPL5, RPL7L1, RPL8,
RPL9, RPS15A, RPS17, RPS24, RPS25, RPUSD4, RRP12, RSF1, RSL1D1, RSL24D1, RTCA, RTF1, RTKN, RTL8A, RUBCN, RUNX2, S100A14, S100A9, SACK1F, SACK1H, SALL4, SAMD4A, SARS1, SCAMP2, SCD,
SCNN1A, SCOC, SCRIB, SCRN3, SDC1, SDHAF2, SDHB, SDHD, SEC11A, SEC24C, SELENOS, SEMA4B, SEMA4F, SEPTIN7, SERBP1, SERINC5, SERPINB5, SERPINB8, SERTAD4, SF3B6, SFXN2, SGK1, SGSM1, SGSM3, SH3BP1,
SH3GLB2, SH3PXD2A, SHPRH, SIGLEC6, SIGMAR1, SIK3, SIPA1, SKAP2, SKI, SLC16A9, SLC20A2, SLC22A23, SLC25A12, SLC25A32, SLC2A1, SLC2A3, SLC30A7, SLC35A3, SLC35E1, SLC35F2, SLC36A4, SLC37A4, SLC39A13-AS1, SLC39A8, SLC44A2,
SLC44A5, SLC52A3, SLC5A3, SLC5A6, SLC6A6, SLC7A4, SLC7A6, SLCO1A2, SLFN11, SLFN12, SLK, SLPI, SMIM29, SMIM3, SMURF2, SMYD5, SNAP25, SNAP29, SNAPC4, SNRNP27, SNRPA1, SNRPD3, SNRPG, SNTB1, SNX8,
SOAT1, SON, SORBS1, SORL1, SOX15, SP140L, SP6, SP8, SPIN2B, SPOCK1, SPPL2A, SPSB1, SRMS, SRP14, SRXN1, SSBP2, SSR3, SSRP1, ST3GAL1, ST3GAL4, STAM, STAMBP, STAMBPL1, STARD10, STC2,
STING1, STIP1, STK24, STK32C, STK40, STMN3, STN1, STOM, STOML2, STON2, STRA6, SUCLG1, SUMO1, SUN1, SUPT4H1, SURF4, SURF6, SUSD3, SYBU, SYNM, SYPL2, SYT1, SYT7, TAB3, TAC4,
TACR1, TAF1D, TAF2, TAF5, TAF7, TAF9B, TANGO2, TATDN1, TBC1D14, TBC1D2, TBC1D2B, TBX3, TCAF2, TCIRG1, TDRKH, TENM3, TESK1, TEX2, TEX261, TFAM, TFAP2A, TFAP2C, TFAP4, TFRC, TGFBR3,
TGM2, TGOLN2, THAP12, THAP7, THEM6, THNSL2, THSD4, TICRR, TIMCC, TIMM10, TIMP2, TINCR, TIPIN, TLN1, TM2D3, TMED4, TMED5, TMEM106C, TMEM109, TMEM138, TMEM154, TMEM185A, TMEM200A, TMEM216, TMEM237,
TMEM254, TMEM38B, TMEM52B, TMEM64, TMEM65, TMEM87A, TMOD3, TMT1A, TMX2, TNFRSF9, TNK2, TNRC6B, TNS3, TOMM5, TONSL, TOP1MT, TOPORS, TOR1A, TP53RK, TP73, TPBG, TPRG1L, TRAM1L1, TRIB1, TRIB3,
TRIM14, TRIM29, TRIM33, TRIM38, TRMT2A, TRMT6, TRPM6, TRPM7, TRPV3, TRUB2, TSHZ1, TSKU, TSPAN5, TSR1, TTC31, TTF1, TTF2, TTLL12, TTLL3, TUBA1A, TUBB2B, TUBB6, TUBGCP4, TXN2, TXNRD1,
TXNRD3, UBAC1, UBAC2, UBAP1, UBAP2, UBASH3B, UBE2E2, UBE2R2, UBE4B, UBL4A, UBR4, UBR5, UFD1, ULBP2, ULK3, UNC13B, UNC45A, UNG, UPP1, UQCRB, UQCRH, USP18, USP20, USP22, USP39,
USP46, UTP23, UTS2, UVRAG, UXS1, VAMP3, VAMP8, VAV2, VCP, VDAC2, VGF, VGLL1, VIRMA, VPS11, VPS28, VPS41, VPS4A, VSIR, WASHC5, WDR17, WDR5, WDR72, WDR73, WDR74, WDR77,
WFS1, WNK2, WNT7B, WRAP73, XKR6, XRCC6, YKT6, YWHAG, YWHAZ, ZBED2, ZC3H12C, ZCRB1, ZER1, ZFAND5, ZFP91, ZFR, ZFYVE19, ZHX1, ZKSCAN3, ZNF175, ZNF185, ZNF229, ZNF385A, ZNF419, ZNF425,
ZNF433, ZNF436, ZNF480, ZNF488, ZNF525, ZNF592, ZNF638, ZNF697, ZNF710, ZNF738, ZNF74, ZNF770, ZNF84, ZNF845, ZNF891, ZPR1

Gene list: GSE193993_4_v_2_sstr2_human
ags con strain homo sapiens control gastric cancer cell line vs mkn74 strain homo sapiens sstr2 overexpression gastric cancer cell line (RummaGEO, )
Study: GSE193993
Link: https://rummageo.com/term-search?q=GSE193993
